Experiment: NRL KO MOUSE GSE4051 CREEDSID GENE 2726 DOWN
Species: Mus musculus (genes given as human orthologs)
Database: ChEA3 benchmark signatures
Content: genes that go down after a single transcription factor is knocked out, knocked down or overexpressed (GEO study)

Genes (237):
AASDH, ABCA13, ABHD14A, ADAMTS4, AKAP12, AP1S2, AP2M1, AP3S1, ARHGAP21, ARHGAP44, ATP11B, AUTS2, B3GLCT, B4GALT1, BASP1, BEX1, BNIP3, BRWD3, CACNA1D, CADM1, CADPS, CBLN2, CC2D2A, CCDC126, CCNA2,
CD164, CD200, CD24, CDR2, CELF4, CEP164, CFAP210, CHDH, CHODL, CNGA1, CNGB1, COL6A1, CRABP1, CRYAB, CRYBA1, CRYGA, CRYGB, CRYGD, CST3, CTNNA2, CTNND2, CTR9, CTTNBP2, DACH2, DCC,
DHCR7, DHRS3, DNER, DYRK2, DZANK1, E2F3, EBPL, EGR1, ELMOD2, F2R, FAT4, FEZ1, FEZF2, FHOD3, FNBP1L, FOS, FOSB, FREM1, FSTL5, FUS, FYCO1, GAD1, GAD2, GALNT7, GAP43,
GCA, GJE1, GLDC, GLRA2, GNAT1, GNB1, GNG2, GNG3, GNGT1, GON4L, GPC2, GPRASP1, GPSM2, GRIA2, GRM7, GSTA4, HAUS1, HIPK3, HUNK, INA, IQSEC3, ISL1, KCNC2, KCNJ14, KDM1B,
LAMP5, LANCL2, LDHB, LHFPL6, LMO1, LRP4, LRRN3, MAB21L2, MAN1C1, MEG3, MEGF10, METTL3, MIAT, MICAL3, MLF1, MMD, MPP4, MTERF2, MYO9A, NADK2, NALF1, NDRG1, NDRG3, NDRG4, NDUFS2,
NEFL, NEFM, NEUROG2, NFASC, NHLH2, NINL, NIPSNAP1, NR2E3, NRBP2, NRL, NSG2, OLFM3, PACSIN2, PAX7, PCDH17, PCDH7, PDC, PDE6B, PDGFD, PDK1, PGBD5, PIK3R3, PITPNM3, PLA2G7, PLEKHA2,
PLEKHA6, PLPP2, PLPPR4, POLG2, POU4F1, PRKAR2B, PRKCB, PRKD1, PSD2, PTPRD, PXDN, RAI2, RALYL, RBM20, RBMS1, RBP3, RBPMS2, RDH12, RECK, REEP6, RET, RGL2, RHO, RIC8B, RIMS1,
RND3, ROBO1, ROM1, RORB, RP1, RPGR, RPGRIP1, RPL31, RRAGA, RUNX1T1, SAG, SAMD11, SAMD7, SCN3A, SCUBE3, SEC23IP, SEMA4G, SEPTIN3, SEZ6L, SHISA2, SIPA1L3, SLC24A1, SLC27A2, SLC38A6, SLC6A1,
SLF1, SNHG11, SNHG14, SNX10, SPATA1, ST18, ST6GAL2, STMN2, SULF2, SYNPR, SYT4, TDRD7, TFAP2A, TFAP2B, TFAP2C, TJP1, TLCD3B, TMEM130, TMEM18, TMEM198B, TMEM68, TMEM86B, TMEM87A, TRIM36, TRIM39,
TSPYL4, TUBB2A, TUBB4A, VOPP1, WSB1, XIST, YPEL4, ZFC3H1, ZFHX2, ZFHX3, ZFP57, ZMIZ2
